# CPC003 VCAP 24H-ppt-10.0

Organism: Homo sapiens
Source: Enrichr library LINCS L1000 Chem Pert
Set type: genes differentially expressed after treatment with a drug or compound
Resource: https://clue.io/

Up-regulated or higher (102):
- ABCB6 (ATP binding cassette subfamily B member 6 (LAN blood group))
- ABCC6 (ATP binding cassette subfamily C member 6)
- AKAP13 (A-kinase anchoring protein 13)
- AKR1B1 (aldo-keto reductase family 1 member B)
- ANXA2P1 (annexin A2 pseudogene 1)
- ASPN (asporin)
- AUP1 (AUP1 lipid droplet regulating VLDL assembly factor)
- BICD2 (BICD cargo adaptor 2)
- BMP7 (bone morphogenetic protein 7)
- BNIP3 (BCL2 interacting protein 3)
- C12orf43 (chromosome 12 open reading frame 43)
- CACYBP (calcyclin binding protein)
- CAD (carbamoyl-phosphate synthetase 2, aspartate transcarbamylase, and dihydroorotase)
- CCDC144A (coiled-coil domain containing 144A)
- CEP76 (centrosomal protein 76)
- CMAS (cytidine monophosphate N-acetylneuraminic acid synthetase)
- CNPY3 (canopy FGF signaling regulator 3)
- COPS8 (COP9 signalosome subunit 8)
- COX7A2 (cytochrome c oxidase subunit 7A2)
- CYP2C9 (cytochrome P450 family 2 subfamily C member 9)
- DBP (D-box binding PAR bZIP transcription factor)
- DDB1 (damage specific DNA binding protein 1)
- DLGAP2 (DLG associated protein 2)
- DTNA (dystrobrevin alpha)
- DUSP7 (dual specificity phosphatase 7)
- ECPAS (Ecm29 proteasome adaptor and scaffold)
- EPM2A (EPM2A glucan phosphatase, laforin)
- FAM182B (family with sequence similarity 182 member B)
- FBXL8 (F-box and leucine rich repeat protein 8)
- FBXO24 (F-box protein 24)
- GATA1 (GATA binding protein 1)
- GNAT1 (G protein subunit alpha transducin 1)
- GNB1 (G protein subunit beta 1)
- HDGFL3 (HDGF like 3)
- HGD (homogentisate 1,2-dioxygenase)
- HMBS (hydroxymethylbilane synthase)
- HOMER2 (homer scaffold protein 2)
- HTR3A (5-hydroxytryptamine receptor 3A)
- HTR5A (5-hydroxytryptamine receptor 5A)
- ICAM2 (intercellular adhesion molecule 2)
- IL2RB (interleukin 2 receptor subunit beta)
- IMPDH1 (inosine monophosphate dehydrogenase 1)
- INF2 (inverted formin 2)
- INPP5D (inositol polyphosphate-5-phosphatase D)
- IPO9 (importin 9)
- IQGAP1 (IQ motif containing GTPase activating protein 1)
- ITGA2B (integrin subunit alpha 2b)
- JAG2 (jagged canonical Notch ligand 2)
- JMJD7 (jumonji domain containing 7)
- KATNA1 (katanin catalytic subunit A1)
- KAZN (kazrin, periplakin interacting protein)
- KCNJ5 (potassium inwardly rectifying channel subfamily J member 5)
- KCNK15 (potassium two pore domain channel subfamily K member 15)
- KCTD7 (potassium channel tetramerization domain containing 7)
- KDELR2 (KDEL endoplasmic reticulum protein retention receptor 2)
- KDM4A (lysine demethylase 4A)
- KIAA0319L (KIAA0319 like)
- KIAA0509
- KIR3DL1 (killer cell immunoglobulin like receptor, three Ig domains and long cytoplasmic tail 1)
- KLF2 (KLF transcription factor 2)
- KLK8 (kallikrein related peptidase 8)
- LAP3 (leucine aminopeptidase 3)
- LHX1 (LIM homeobox 1)
- LIMK2 (LIM domain kinase 2)
- MACF1 (microtubule actin crosslinking factor 1)
- MAMLD1 (mastermind like domain containing 1)
- MAP4K5 (mitogen-activated protein kinase kinase kinase kinase 5)
- MDN1 (midasin AAA ATPase 1)
- MEAK7 (MTOR associated protein MEAK7)
- MOG (myelin oligodendrocyte glycoprotein)
- NPAS2 (neuronal PAS domain protein 2)
- NPHS1 (NPHS1 adhesion molecule, nephrin)
- NRXN2 (neurexin 2)
- NRXN3 (neurexin 3)
- P2RY13 (purinergic receptor P2Y13)
- PDE4DIP (phosphodiesterase 4D interacting protein)
- PGAM1 (phosphoglycerate mutase 1)
- PID1 (phosphotyrosine interaction domain containing 1)
- PLPP3 (phospholipid phosphatase 3)
- PNOC (prepronociceptin)
- PPFIBP2 (PPFIB scaffold protein 2)
- PPIA (peptidylprolyl isomerase A)
- PPP2R5C (protein phosphatase 2 regulatory subunit B'gamma)
- PRKD3 (protein kinase D3)
- PRKX (protein kinase cAMP-dependent X-linked catalytic subunit)
- PRNP (prion protein (Kanno blood group))
- PRR14 (proline rich 14)
- PRSS23 (serine protease 23)
- PSMD10 (proteasome 26S subunit, non-ATPase 10)
- RBKS (ribokinase)
- RELB (RELB proto-oncogene, NF-kB subunit)
- RPS20 (ribosomal protein S20)
- SLC19A4P (solute carrier family 19 member 4, pseudogene)
- SYNRG (synergin gamma)
- TAPBPL (TAP binding protein like)
- TAX1BP1 (Tax1 binding protein 1)
- TCF12 (transcription factor 12)
- TCTN3 (tectonic family member 3)
- TM6SF1 (transmembrane 6 superfamily member 1)
- TP53BP2 (tumor protein p53 binding protein 2)
- TRPM3 (transient receptor potential cation channel subfamily M member 3)
- ZXDB (zinc finger X-linked duplicated B)

Down-regulated or lower (62):
- DNAJC9 (DnaJ heat shock protein family (Hsp40) member C9)
- CACNB1 (calcium voltage-gated channel auxiliary subunit beta 1)
- CAV1 (caveolin 1)
- DHRS2 (dehydrogenase/reductase 2)
- ERBB2 (erb-b2 receptor tyrosine kinase 2)
- ARHGAP35 (Rho GTPase activating protein 35)
- DVL3 (dishevelled segment polarity protein 3)
- CEP135 (centrosomal protein 135)
- ADAR (adenosine deaminase RNA specific)
- GOLGA1 (golgin A1)
- ARPP19 (cAMP regulated phosphoprotein 19)
- ARHGEF2 (Rho/Rac guanine nucleotide exchange factor 2)
- FERMT2 (FERM domain containing kindlin 2)
- ABHD2 (abhydrolase domain containing 2, acylglycerol lipase)
- PSMC6 (proteasome 26S subunit, ATPase 6)
- LHFPL6 (LHFPL tetraspan subfamily member 6)
- JMJD6 (jumonji domain containing 6, arginine demethylase and lysine hydroxylase)
- BGN (biglycan)
- FXYD5 (FXYD domain containing ion transport regulator 5)
- C6orf62 (chromosome 6 open reading frame 62)
- DNAJC4 (DnaJ heat shock protein family (Hsp40) member C4)
- ENPP1 (ectonucleotide pyrophosphatase/phosphodiesterase 1)
- WDR26 (WD repeat domain 26)
- CXCR3 (C-X-C motif chemokine receptor 3)
- DICER1 (dicer 1, ribonuclease III)
- PTGS1 (prostaglandin-endoperoxide synthase 1)
- IGL (immunoglobulin lambda locus)
- BMP2 (bone morphogenetic protein 2)
- TOR1A (torsin family 1 member A)
- GNB5 (G protein subunit beta 5)
- HHEX (hematopoietically expressed homeobox)
- EHMT1 (euchromatic histone lysine methyltransferase 1)
- CPNE6 (copine 6)
- SIRT5 (sirtuin 5)
- HOXA10 (homeobox A10)
- ADCY2 (adenylate cyclase 2)
- GHITM (growth hormone inducible transmembrane protein)
- HADHB (hydroxyacyl-CoA dehydrogenase trifunctional multienzyme complex subunit beta)
- GOLPH3 (golgi phosphoprotein 3)
- HSPA1A (heat shock protein family A (Hsp70) member 1A)
- PVRIG (PVR related immunoglobulin domain containing)
- EIF5A2 (eukaryotic translation initiation factor 5A2)
- PUM2 (pumilio RNA binding family member 2)
- APOA1 (apolipoprotein A1)
- COL8A1 (collagen type VIII alpha 1 chain)
- GM2A (ganglioside GM2 activator)
- EMC7 (ER membrane protein complex subunit 7)
- MAST2 (microtubule associated serine/threonine kinase 2)
- ATG3 (autophagy related 3)
- EGFR (epidermal growth factor receptor)
- CIB2 (calcium and integrin binding family member 2)
- HNF4A (hepatocyte nuclear factor 4 alpha)
- FAM163A (family with sequence similarity 163 member A)
- ATP2B1 (ATPase plasma membrane Ca2+ transporting 1)
- AMOT (angiomotin)
- DDX17 (DEAD-box helicase 17)
- C10orf95 (chromosome 10 open reading frame 95)
- CAPRIN2 (caprin family member 2)
- DPYD (dihydropyrimidine dehydrogenase)
- PHKB (phosphorylase kinase regulatory subunit beta)
- DSCR4 (Down syndrome critical region 4)
- GAPDH (glyceraldehyde-3-phosphate dehydrogenase)
